Organism: Homo sapiens
Source: Enrichr library Sciplex Drug Perturbation Signatures 2025
Set type: genes differentially expressed after treatment with a drug or compound
Resource: https://jaspar.elixir.no/

Up-regulated or higher (500):
BAZ1B, ZNF780B, RBM6, EPN1, SCD, HNF4G, RAB1A, PPP1R12B, ID3, SLC45A4, CDC42SE2, HACD3, KMT2E, SPECC1, PHACTR4, MIDEAS, RC3H2, LARP4, DHX29, SNRPB, DDRGK1, DNA2, RPRD2, SLC44A1, DOCK5,
SNX29, PFN1, EMSY, KRIT1, TOMM40, RGS17, NUCKS1, JADE2, ITCH, GPR39, PHIP, TTI1, CERS6, AKR1C3, PLEKHH2, ANKIB1, SNX5, SNF8, UCHL5, VASP, LRP10, RCC1L, MON2, RPS29, PSME4,
UBB, PDS5B, SEPTIN10, SNTB1, CSNK1A1, TACR1, NPEPPS, GNB1, ACTN4, CD81, HLA-E, ITM2B, TNRC18, RPGR, MATN2, MEGF8, COL18A1, AHCYL2, MCM6, SFXN1, KPNA2, BLM, NT5C2, ARHGAP35, BASP1,
AKR1B1, THADA, ZSCAN5A, SYNJ2, APOBEC3C, RTN3, TLR6, ZNHIT1, ALDH3A1, SUZ12, NUFIP2, CCND1, NDUFS1, IKBIP, ECPAS, LRRC8A, TBCA, DNAJA1, SRPK1, TUT4, ZSWIM5, USP9X, TM7SF3, DDX41, USP7,
MCPH1, ZNF609, HIPK2, TMEM63A, PALS2, AGFG1, EPC1, IFT81, TUBD1, PRKAA1, MBNL1, SLC30A5, GOSR1, ATP5MJ, MTX2, PAWR, BRAF, DIAPH2, TMSB10, EML4, KPNB1, ERLEC1, SYMPK, CUL5, CUEDC1,
TXNDC17, ADAM23, SH3PXD2B, CCND3, ELOF1, RAB10, N4BP2, NDUFS8, SMAD3, RPS2, DENND1A, TLN1, SAMD4B, RPL18, BCL9L, TGOLN2, ULK1, CELF1, NAV1, SLC27A4, B3GALNT2, DPY19L1, NIN, PTPRJ, TAF1,
PPP4R3B, TCAF1, SEMA3C, HS2ST1, CLU, NUP107, APRT, KRT18, YAF2, NUCB1, PCNA, PTGS2, GAPDH, LMAN2, NEDD4, NFIA, UNC13A, PLPP1, CAMSAP2, VMP1, MYPOP, ACTN1, LTBP4, EXT1, ERRFI1,
NEK9, STIP1, RAD18, PHGDH, AKAP6, USP1, CCNJL, S100A6, ABCC2, MEGF9, RPL36A, TIMM50, CTCF, DIP2B, COX7C, CADM2, CEACAM6, GRAMD1B, TRAM1, AKR1C2, CNOT1, RPL37, TCF20, PIK3C2A, COX5B,
CAMK2D, RNF130, WNK1, ASCC3, LRP6, SOAT1, ARB2A, HSPBP1, QRICH1, SACS, ABR, PSPC1, PCDH9, GNAQ, LARGE1, MAML3, FTL, ZNF106, NRDC, CNOT2, TYW1B, DIAPH3, ACOT7, APTX, CLPX,
MYO5C, PRRC2B, AP3B1, SEC61G, TGFBI, ATP2C1, KCMF1, RBL1, DDI2, TRRAP, UBL4A, HNRNPD, FOSB, PIGU, BACE2, TANC1, DPYSL2, LUZP1, ENO1, TUBA1B, USP47, CSDE1, RPS17, BTBD1, SLC2A6,
SKA2, COMMD1, TRIM16, ACOT13, WWOX, TECPR1, CPLX2, POLR2L, APPBP2, LDHA, BBX, SMC6, RBM15, UTRN, PTPRK, KIF5B, HEATR5A, DNAJC22, DNAJC6, HSP90AA1, CAVIN1, IGF2BP1, XRCC5, AKR1B10, MICU1,
RAB3GAP1, TCERG1, IPO9, EDF1, MYL6, NSRP1, MARK3, ZZZ3, CCNI, MYO10, CERT1, CLPTM1, LRRC40, FLNB, PDXK, CENPP, PHB1, MMS22L, NCAPD2, FLNA, ARPC4-TTLL3, YIPF5, HMOX1, TWSG1, MPRIP,
TLE5, P4HB, RBFOX3, PCLO, WNT7B, INTS6, MBD4, CNOT7, KDELR1, NUP160, PTK2, DENND4C, G3BP2, BRIP1, ZFX, SART1, CALD1, DHCR24, SPATS2L, PKM, LRRFIP2, ERC1, SQSTM1, PLCB1, DST,
ATG14, UQCRC1, PDE8A, RTCB, RPL32, TUFM, WDR43, ZBTB7A, UBR4, PRSS23, TET3, PITPNA, HNRNPA2B1, ZNF326, CHTOP, MAPRE1, TTF2, NLGN4Y, DGKH, CBX5, BRI3BP, NUSAP1, SLC38A1, PPIB, CES2,
MCM7, NQO1, GPX2, RABGAP1, TLE4, TBC1D14, SLCO3A1, ACLY, GON4L, CYB5B, KMT2C, MRTFA, CDC42EP4, NUBP2, KIFC3, RAB34, SIPA1L3, CADM1, FANCD2, PIBF1, GPS2, TMEM260, PDE3A, TRIR, RPLP0,
SETD5, CHCHD2, DENR, CAMK1D, PLEKHA5, MUSK, SERINC5, MTHFD1, VPS53, HERPUD2, EGLN1, CSNK1G3, FBXO34, GNPTAB, FOXJ3, UGDH, FRAS1, FAM168B, NAA25, DNAJC5, BCAP31, RABAC1, SUN1, ARPP19, CCT3,
FUS, FYCO1, FBXO16, FKBP15, TCOF1, APP, YAP1, H1-10, POLR2E, SLC22A23, BICD1, PI4KA, MARCHF6, IPO7, AKR1C1, ICE2, DAG1, MZT2B, KRT81, HMOX2, TIMELESS, HSPG2, SCARB1, KIF2A, VDAC1,
WASL, PWP1, PTGR1, RFC2, HM13, PGK1, CD320, EPHB4, MACF1, EIF5AL1, FRK, SDC1, APEX1, AREG, KRT19, RTN4, MPZL1, PYGB, KIDINS220, VPS35, ERCC3, PTGES3, ADCY9, SERINC1, FDPS,
HNF1B, LRIG1, SRSF7, HEXB, NEBL, ALDH1A1, NR3C1, PARP6, CPPED1, S100A4, TFDP2, PCLAF, FBXO17, NSMCE4A, SRP72, FADS2, EMC10, RPS19, WDR7, BRCA1, TRIO, NEDD4L, CCT4, BTBD2, IP6K2,
HDAC4, FAM234A, ARHGAP18, ILRUN, S100A10, TSC22D1, EXOC4, REEP5, ATAD5, MZF1, CNTLN, ITGB5, MAGI2, TRIP12, HELZ, SRPK2, MRPS34, ATP8B1, MRRF, SLC35F6, GTF3C4, DNAJC9, CPEB2, TPCN1, POLR1A

Down-regulated or lower (499):
AAK1, AATF, ABCC3, ABCC4, ABTB3, ACBD3, ACBD6, ACOD1, ACSL3, ACYP2, ADNP2, AFF4, AGAP1, AGMO, AK1, AKAP1, AKAP10, AKAP13, ALCAM, AMBRA1, ANK3, ANKRD27, ANKRD30A, ANTXR1, ANXA11,
APBB2, APLP2, AQR, ARFGEF1, ARHGAP10, ARHGAP11B, ARHGAP17, ARHGAP26, ARHGAP32, ARHGAP5, ARHGEF28, ARID1B, ARIH1, ARL15, ARL8B, ARMH3, ASAP1, ASH1L, ASPH, ASPM, ASXL1, ATE1, ATG7, ATP11B, ATP2A2,
ATP5MC2, ATP5MF, ATP9B, ATRX, ATXN1, AVL9, B4GALT5, BABAM2, BLMH, BMPR1B, BNIP2, BTBD7, CA12, CACNA1D, CCDC57, CCDC91, CCNT2, CCT5, CD44, CDC27, CDC42BPB, CDC73, CDK12, CDK13, CDKAL1,
CEBPZ, CENATAC, CEP192, CEP85L, CHD1L, CHD3, CHEK2, CHKA, CHST11, CKAP4, CLASP1, CLINT1, CLIP1, CLMN, CMTM4, CNKSR2, CNKSR3, CNTN1, COG8, COL4A4, COL4A5, COPA, COX6C, CPEB4, CPSF7,
CREBBP, CRTC3, CSPP1, CTNNA1, CTSD, CTTN, CUX1, CYP20A1, DCAF17, DCAF7, DCBLD2, DDX56, DDX6, DENND4A, DHDDS, DIAPH1, DIP2C, DLG1, DNAJB12, DNAJC1, DOCK1, DOCK10, DPYD, DUSP16, E2F3,
EFNA5, EHBP1, EIF2AK2, EIF2S2, EIF4A1, ELF2, ELMO1, EML2, ENOSF1, ENSA, EP300, EPAS1, EPHX1, EPS15, EPS8, ERC2, ERGIC3, ERP29, ESF1, ESPL1, ETNK1, FAF2, FAM168A, FAM193A, FAM222B,
FBXO11, FBXW4, FCGBP, FCHSD2, FHIP2A, FILIP1, FN1, FOXK1, FOXP1, FRMD3, FRMD4A, FRMD5, FTO, G3BP1, GALNT15, GATAD2A, GBE1, GCC2, GFPT1, GGA2, GLG1, GLIS3, GLS2, GNAS, GNB5,
GNPDA1, GOLGA2, GOLGA4, GPATCH2L, GPC6, GPCPD1, GPRIN3, GRB14, HACD2, HDAC8, HEATR1, HECTD1, HECTD4, HGSNAT, HIP1, HLA-A, HLA-DMA, HNRNPF, HPCAL1, HSPA5, HSPA9, HSPD1, IBTK, IDH1, IGFBP4,
IMMP2L, INF2, INO80, IQGAP2, ITFG2, JPT1, KANSL1, KDM4B, KDM5A, KDM5B, KIAA0232, KIAA1958, KIF13B, KIF16B, KLF12, KYNU, LAMA5, LBR, LIMCH1, LPAR1, LPGAT1, LPIN2, LPP, LRIF1, LRP1B,
LRP5, LRPPRC, LRRFIP1, LRRK1, LTBP1, LYPLA1, MACROD1, MAGT1, MAPK14, MAPK8IP3, MARF1, MCU, MDM2, MDN1, MED13L, MEIS3, METTL15, MFSD11, MGST1, MGST3, MICAL2, MISP, MLH1, MLPH, MLXIP,
MORF4L1, MORF4L2, MRTFB, MSI2, MSRB3, MTUS1, MUC5AC, MYDGF, MYH10, MYO1D, MYO1E, MYO5A, MYOF, NAP1L4, NARS2, NASP, NBEA, NCOA1, NCOA3, NCOR1, NDFIP1, NECTIN2, NF1, NFATC2IP, NHSL1,
NLK, NOL9, NPAS2, NPLOC4, NPM1, NR1D2, NSD2, NSMCE2, NT5DC1, NUDCD3, NUP98, OGA, OGT, OLA1, OSBPL9, P4HA1, PAFAH1B2, PAPPA, PBX1, PCNX1, PCNX2, PDCD6, PDE10A, PDE1C, PDE4B,
PDE4D, PDE7A, PDIA3, PEAK1, PGAP1, PGRMC2, PHF21A, PHF3, PHLPP2, PIK3CB, PKD1, PKN2, PLA2G4A, PLAA, PLCE1, PLD5, PLEKHA7, PM20D1, PMEPA1, POGZ, POLR2A, POM121C, POMP, POU2F1, PPA2,
PPARG, PPM1H, PPP1R9A, PPP5C, PREPL, PRICKLE2, PRKAR1A, PRKCSH, PRRC2C, PSMA1, PSMD1, PTBP2, PTMS, PTPN11, PTPN12, PTPRM, PUS7, QTMAN, R3HDM1, RANBP9, RAP1B, RAP1GAP2, RARRES1, RBM20, RBM28,
RBM39, RBM47, RBMS2, RBPMS, RC3H1, REEP3, RERE, RHOA, RHOBTB1, RHPN2, RIC8B, RICTOR, RIN2, RMND5A, RNASE12, RNASEH1, RNF115, RNF145, RNF149, RNF169, RNF19A, RNF24, ROBO1, ROCK2, RPAP2,
RPL15, RPL21, RPL23, RPL37A, RPL6, RPS16, RPS20, RPS24, RPS7, RPS8, RRAS2, RSPO3, SBF2, SCFD2, SCN9A, SEC11A, SEC63, SENP5, SENP6, SERPINA2, SETD2, SFPQ, SFXN5, SH3D19, SHANK2,
SIDT1, SIK3, SIPA1L1, SKIL, SLC12A2, SLC20A1, SLC22A3, SLC23A1, SLC25A2, SLC25A21, SLC2A3, SLC39A11, SLC7A11, SMAD2, SMARCC1, SMC3, SNAP25, SND1, SOX4, SPAG9, SPATA7, SPICE1, SPTBN1, SRRM2, ST3GAL3,
ST6GAL2, STAT3, STRN, STX8, SUCLG2, SUPT6H, SYT17, TACC2, TAF15, TAMM41, TANK, TAOK1, TARBP1, TBL1X, TENT4A, TFPI, TGFBR2, THSD4, THSD7A, TM4SF20, TM4SF4, TM9SF3, TMOD3, TNRC6B, TNS3,
TP53, TP63, TPD52, TPX2, TRAK1, TRAPPC9, TRPM7, TSPAN14, TTC17, TTC3, TUBA1C, UACA, UBA2, UBE2E1, UBE2E2, UBE2N, UBE2Q2, UBN2, UPF2, USP3, VCAN, VEZT, VPS13B, VPS29, VPS54,
VTI1A, WDFY2, WDPCP, WDR26, WDR27, WDR59, WDR70, WWC1, XBP1, YTHDC1, YWHAG, ZBTB20, ZBTB4, ZC3H18, ZCCHC7, ZFAND3, ZFP36L2, ZMYM2, ZMYND11, ZNF280D, ZNF638, ZNF75D, ZNRF1, ZSWIM6

Set: A549 S-RUXOLITINIB 100NM 24H
